FAM234B
Homo sapiens, Harmonizome dataset CM4AI KOLF21J CRISPRi Gene Perturbation Atlas

family with sequence similarity 234 member B (NCBI Entrez Gene Database, 57613)

Set type: gene perturbation
Association: gene-gene perturbation associations by differential expression of gene A following perturbation of gene B
Measurement: gene expression by RNA-seq

Increased expression (262):
KLHL35, CYP2E1, GFRA3, WNT3A, CXorf65, GJA10, OR2AG1, SHC2, AADACL3, HBA1, CSTL1, PAX7, PRICKLE4, CD1D, CD1C, TMPRSS11D, TMPRSS11B, CST11, SLC6A18, SLC6A2, UCN, NPAP1, PI16, ADGRE3, DUXB,
BTN1A1, ASB10, UCN2, FABP12, FOXJ1, MUC22, TRPC5OS, MPL, TMC2, ATP1A4, SP9, ETV5, LDHC, CHRNB3, FAM229A, CELA1, SLC28A3, FBLN2, SLC39A5, HAS1, ABCG4, BHLHE40, GUCY2D, DRP2, PCDH8,
UBA7, RGPD3, MOGAT3, FAM181B, FPR1, SPMAP2L, AVPR1B, HOXC11, TCERG1L, DNAAF1, KRT81, TREX2, TSPAN1, CSAG1, LTF, BEST3, GDF7, ZNF726, GBP6, MT3, CIMIP2A, CIMIP4, LITAFD, LRRC8C-DT, CD8B2,
GSG1L2, MAB21L4, GPRASP3, TMEM271, VSIR, GNGT2, PNPLA1, PABPC1L2B, TMEM236, CKM, NXPE2, CATSPERH, CCDC13, TUBA3E, GGT6, OAS1, RAB44, ACTL10, ZNF436, CACNA1S, SCRT2, OVOL3, VCX3A, PGA5, RBM46,
MTMR11, SAA1, TSPO2, NR0B1, GSC, OVOL1, EXOC3L1, TLR1, GRXCR1, HSPB7, TMEM204, C16orf78, TREH, CYS1, TTC9B, SHISA8, RUMY3, DHH, KLK15, CATIP, ADAM2, TBC1D10C, CXCR6, SPRN, KPNA7,
CHRFAM7A, CMTM5, HP, APOH, KCNK7, RSAD2, AQP7, AQP6, SIRPG, CHRNA2, CLEC18B, SFTA2, SMPD1, SYP, SLC17A3, MB, BTG4, GOLGA8H, GOLGA8S, ITGAL, GPR150, ERVV-1, TSPAN19, UTS2B, PRR35,
NPPA, RBM24, SCNN1D, HTR1B, NTN5, CRHBP, PRH2, MYH7B, CHST5, TSPAN32, NEUROD4, AMIGO3, NUTM2D, HTR4, CD86, APOL6, NUTM2B, AMER3, KCNJ15, RHOJ, PXT1, IL33, CACNG3, AGR2, NTSR2,
GHRH, CHRDL2, FRMPD1, GPAT2, TMIGD2, RBP4, PLGLB1, NWD1, NKD2, PLA2G12A, LRRC63, SLC5A8, CARMIL3, CD63, DOK4, NACA, SWI5, SLC37A1, PSME1, RAPGEF6, NDUFS1, CAPZA1, YARS1, FGGY, PPRC1,
HBEGF, ADAMTS14, ZFP36L1, EMCN, PLEKHB2, SPHK2, MUC1, TEDC1, IGFBP6, DSCC1, SPSB2, H2AC13, PDE10A, CMTM7, PLD3, PZP, IL18BP, TUNAR, SMAD1, IRF2, ARL4D, SESTD1, MAGOH, OSBPL9, GRSF1,
CTSH, AGPAT4, TTC23L, PPP3CB, NOP2, AMOTL2, AP1M1, OTUB2, RRM1, ZDHHC15, TBCCD1, CERT1, LIN28A, RCN1, CUTC, COL13A1, SLC35F4, G0S2, TFAP2E, PRSS35, RCSD1, NHLH1, SLC17A7, TUBB1, PEX12,
AAR2, NAT2, APRT, LAMTOR4, CILP2, SLCO3A1, GPATCH8, COMMD4, ANKZF1, POLR1H, DMRTA1, OPLAH

Decreased expression (107):
- PARP3 (poly(ADP-ribose) polymerase family member 3)
- ASB9 (ankyrin repeat and SOCS box containing 9)
- SPMIP9 (sperm microtubule inner protein 9)
- SULT2B1 (sulfotransferase family 2B member 1)
- RBM44 (RNA binding motif protein 44)
- TRAF3IP3 (TRAF3 interacting protein 3)
- LECT2 (leukocyte cell derived chemotaxin 2)
- KLHL31 (kelch like family member 31)
- FPR2 (formyl peptide receptor 2)
- CPPED1 (calcineurin like phosphoesterase domain containing 1)
- SOST (sclerostin)
- ELF3 (E74 like ETS transcription factor 3)
- ALDH8A1 (aldehyde dehydrogenase 8 family member A1)
- ARHGEF25 (Rho guanine nucleotide exchange factor 25)
- BRICD5 (BRICHOS domain containing 5)
- CH25H (cholesterol 25-hydroxylase)
- FMO1 (flavin containing dimethylaniline monoxygenase 1)
- CBLIF (cobalamin binding intrinsic factor)
- PCDH20 (protocadherin 20)
- DEFB131B (defensin beta 131B)
- GUCY1A1 (guanylate cyclase 1 soluble subunit alpha 1)
- PNMA8C (PNMA family member 8C)
- AKR7A3 (aldo-keto reductase family 7 member A3)
- DAW1 (dynein assembly factor with WD repeats 1)
- DLEC1 (DLEC1 cilia and flagella associated protein)
- EIF4E1B (eukaryotic translation initiation factor 4E family member 1B)
- SEZ6L (seizure related 6 homolog like)
- DNAAF19 (dynein axonemal assembly factor 19)
- ANKRD16 (ankyrin repeat domain 16)
- KLHL25 (kelch like family member 25)
- ZNF284 (zinc finger protein 284)
- SLC10A1 (solute carrier family 10 member 1)
- NGF (nerve growth factor)
- KCNJ12 (potassium inwardly rectifying channel subfamily J member 12)
- SLC35F1 (solute carrier family 35 member F1)
- KCNQ2 (potassium voltage-gated channel subfamily Q member 2)
- CRYBG1 (crystallin beta-gamma domain containing 1)
- FAM227A (family with sequence similarity 227 member A)
- IKZF3 (IKAROS family zinc finger 3)
- FAM43A (family with sequence similarity 43 member A)
- ADK (adenosine kinase)
- DBNL (drebrin like)
- SUMF1 (sulfatase modifying factor 1)
- CAMK2D (calcium/calmodulin dependent protein kinase II delta)
- DOC2A (double C2 domain alpha)
- HSDL1 (hydroxysteroid dehydrogenase like 1)
- RASAL2 (RAS protein activator like 2)
- AKR1D1 (aldo-keto reductase family 1 member D1)
- PDRG1 (p53 and DNA damage regulated 1)
- ADAMTS5 (ADAM metallopeptidase with thrombospondin type 1 motif 5)
- LRRN2 (leucine rich repeat neuronal 2)
- GALNT3 (polypeptide N-acetylgalactosaminyltransferase 3)
- PCMTD2 (protein-L-isoaspartate (D-aspartate) O-methyltransferase domain containing 2)
- ERG28 (ergosterol biosynthesis 28 homolog)
- NMD3 (NMD3 ribosome export adaptor)
- PGGHG (protein-glucosylgalactosylhydroxylysine glucosidase)
- RAB1A (RAB1A, member RAS oncogene family)
- ZFAT (zinc finger and AT-hook domain containing)
- COG3 (component of oligomeric golgi complex 3)
- PCSK1N (proprotein convertase subtilisin/kexin type 1 inhibitor)
- MOXD1 (monooxygenase DBH like 1)
- SMG5 (SMG5 nonsense mediated mRNA decay factor)
- PDE4A (phosphodiesterase 4A)
- BUB1B (BUB1 mitotic checkpoint serine/threonine kinase B)
- TTLL9 (tubulin tyrosine ligase like 9)
- ENKUR (enkurin, TRPC channel interacting protein)
- NECAB2 (N-terminal EF-hand calcium binding protein 2)
- ECI1 (enoyl-CoA delta isomerase 1)
- PDS5B (PDS5 cohesin associated factor B)
- NTMT1 (N-terminal Xaa-Pro-Lys N-methyltransferase 1)
- ZNF24 (zinc finger protein 24)
- CPEB3 (cytoplasmic polyadenylation element binding protein 3)
- TMEM106B (transmembrane protein 106B)
- CDK3 (cyclin dependent kinase 3)
- TNFRSF1B (TNF receptor superfamily member 1B)
- CNTFR (ciliary neurotrophic factor receptor)
- TGFBR1 (transforming growth factor beta receptor 1)
- ATG4A (autophagy related 4A cysteine peptidase)
- SPATA32 (spermatogenesis associated 32)
- SMOC1 (SPARC related modular calcium binding 1)
- IL17D (interleukin 17D)
- CTDSP1 (CTD small phosphatase 1)
- PPP1CC (protein phosphatase 1 catalytic subunit gamma)
- HPSE (heparanase)
- LSM5 (LSM5 homolog, U6 small nuclear RNA and mRNA degradation associated)
- NKAIN3 (sodium/potassium transporting ATPase interacting 3)
- GPC4 (glypican 4)
- HEYL (hes related family bHLH transcription factor with YRPW motif like)
- COMMD6 (COMM domain containing 6)
- NFAT5 (nuclear factor of activated T cells 5)
- DRC9 (dynein regulatory complex subunit 9)
- ZNG1C (Zn regulated GTPase metalloprotein activator 1C)
- EPB41L2 (erythrocyte membrane protein band 4.1 like 2)
- FOXO3B (forkhead box O3B)
- PROSER3 (proline and serine rich 3)
- STAM2 (signal transducing adaptor molecule 2)
- PCIF1 (phosphorylated CTD interacting factor 1)
- RPS29 (ribosomal protein S29)
- MMD (monocyte to macrophage differentiation associated)
- TCF7L2 (transcription factor 7 like 2)
- PI4KA (phosphatidylinositol 4-kinase alpha)
- NCS1 (neuronal calcium sensor 1)
- RERE (arginine-glutamic acid dipeptide repeats)
- INAVA (innate immunity activator)
- KLHL7 (kelch like family member 7)
- BRCA2 (BRCA2 DNA repair associated)
- CLVS1 (clavesin 1)
